# LJI-308

Organism: Homo sapiens
Source: Enrichr library LINCS L1000 Chem Pert Consensus Sigs
Set type: genes differentially expressed after treatment with a drug or compound
Resource: https://maayanlab.cloud/sigcom-lincs/#/Download

Up-regulated or higher (250):
CLCN3, CORO1C, CCL18, TPD52, RTL8C, ALDOA, EMP3, SCYL2, S100P, SLC25A14, SCARB2, WTAP, CDKN2AIP, AK4, CBFB, NRCAM, ABR, RPF1, DIMT1, CGA, TPM4, FOXF1, CDCA4, ZMYM2, HACD1,
EIF4G1, PPAT, CPE, F13A1, STAM, CCDC47, SLC39A4, ACTN1, DDX21, NIPA2, PHACTR2, PSMC2, NKX3-1, ACKR3, PCNA, GSPT1, AFG2B, TMEM259, PDE3B, DEFA5, PSMD6, TNC, CAB39, YME1L1, DIO2,
MT1G, MMP12, PTP4A1, MAPK1, FKBP5, DDI2, CFLAR, MAFB, MAN2A1, SRSF10, MT1H, PPP2R2A, DSC2, SLC39A14, DKC1, MT1E, GRWD1, REG3A, MRPS12, NOL11, PKM, CRKL, POLR1C, CNBP, LMO4,
DUOX2, DLX2, KRT20, HLF, MRTFB, DLST, MCUR1, SST, POP7, MRPS30, MOB4, UBIAD1, DNAJC12, RPP40, RPS6KB1, CHPT1, FUCA1, CDA, MAK16, TGFB1, DNAJA2, MAPKAPK5, SLC7A1, SPEN, CCL20,
WDR82, GRPEL1, SLC16A6, ATF1, MMP3, SMAD7, TRIAP1, DHX15, MAIP1, CXCL11, GALNT12, EEF1E1, LDHA, WASHC4, NUP58, CCNB1, TFF1, SPHK1, SLC16A1, KLF9, BCL2A1, CXCL13, CA2, GCNT1, RRP15,
ADAMDEC1, NDUFAF4, ATP6V1A, TSC22D2, CSF2RB, EIF2S1, KCTD5, RIOX2, FABP1, ADM, SELENOT, ZCCHC2, KIF1B, MAPK6, LOXL2, IQGAP2, XPO7, TMEM158, EXOSC4, CLC, PNO1, ETF1, MAMLD1, IL6ST, CCR7,
KPNA4, QPCT, DCT, RRS1, GATAD2A, TMEM70, NOP2, PRAME, FBXO11, CHI3L2, GSTO1, ESR1, TENT5A, MMP9, HPRT1, CXCL9, CXCL10, MFHAS1, SLC7A5, IGFBP1, PLP1, TATDN2, ELL2, WDR3, UBE2E1,
MRPL42, DEFA6, LAGE3, ITGA6, RAD23B, MAP7, PER2, LYZ, PPID, HMG20B, SRP72, SLC19A2, EREG, SLCO4A1, BYSL, PEA15, PSMD12, MT1X, PDSS1, OXSR1, PIK3R1, TGIF2, GLRX2, PGAM1, FAM162A,
PDK3, GK, SLC6A8, CKS2, F5, PUS7, PCP4, CTSB, NOP16, SERPINA3, CXCL5, CAPZA2, CDC42, MAP2K1, AHSG, IDH3A, PPP2CB, CTPS1, GNAS, TERF2, FLNA, PPIF, EIF5A, MT1F, CCDC86,
DNAJA3, DIAPH1, TFAM, CAMK2N1, FERMT2, ENDOD1, AMD1, HK2, HHEX, MAN1A1, HACD3, HBD, SORD, MRTO4, RCHY1, SDC2, TSR1, CST3, PMP22, ATP6V1B2, CPS1, MRPL15, GTF2I, RPS6KA3, FARSA

Down-regulated or lower (245):
ABCC3, ABLIM1, ACAA1, ACTA2, ADAMTS1, ADD3, ADGRF5, ADGRG2, ADGRL2, ADIRF, AK1, AKR1C1, AKR1C2, ALCAM, ALOX5, ALOX5AP, ANK2, ANXA2, APOD, ARMCX2, ASS1, ATP5MC2, ATP8B1, AUTS2, BBOX1,
BCL2, BDH2, BIN1, C4BPA, C7, CADPS2, CAPN2, CAPRIN2, CAVIN3, CCN2, CD93, CDC25B, CDC42EP3, CDH2, CES1, CFDP1, CFI, CLEC11A, COG7, COL14A1, COL16A1, COL1A2, COL3A1, COX7A1, CP,
CPT1A, CRABP2, CSRP2, CTSD, CX3CR1, CXCL12, CYP4B1, DDAH1, DKK1, DLK1, DPYSL2, DZIP1, EFEMP1, EFHC1, ELF3, FANCL, FAR2, FBLN1, FBLN5, FGG, FMO1, FMOD, FN1, FSCN1, FXR1,
GABRP, GALC, GALNT11, GATM, GDF15, GMPR2, GNAI1, GOLGA8H, GPX7, GRB7, GSDMB, GSDME, GSTA4, GSTP1, HLA-DPB1, HTATIP2, IFI27, IFI44, IFI44L, IFIT1, IFITM2, IFITM3, IFT20, IGF1, IGFBP4,
IGFBP6, IGLL1, IMPA2, INAVA, ISLR, JAK1, KCTD12, KDELR3, KRT7, LAMA4, LAMA5, LDB2, LETMD1, LHFPL6, LIMCH1, LPAR1, LTA4H, LXN, LY86, MAB21L1, MAGED1, MATN2, MCCC1, MDK, MEIS1,
MGP, MSLN, MX1, MYH11, NES, NID2, NLGN4X, NMRK1, NOTCH2NLA, NPIPB3, NPTX2, NUCB2, NUPR1, OBSL1, OFD1, OLFML3, ORAI3, OXA1L, P3H2, PADI2, PALMD, PAN2, PAPSS2, PBX3, PCOLCE,
PCSK1N, PDGFD, PDGFRA, PDLIM5, PEG10, PKIG, PLAAT3, PLAAT4, PLAT, PLCE1, PLLP, PLPP2, PNMA2, POSTN, PROM1, PRSS12, PTGIS, PTGS2, PTN, PTPRD, PTPRN2, PXDN, RAB40B, RAB5B, RAPGEF5,
RARRES1, RECK, RGS4, RGS5, RNASET2, RTN1, S100A11, SASH1, SCGB2A1, SCPEP1, SEC62, SEMA5A, SFRP1, SGCE, SH3YL1, SLC1A1, SLC25A6, SLC35A2, SLC4A4, SLC7A7, SLCO4C1, SLPI, SORBS2, SORL1, SOX11,
SPAG16, SPG7, SPRY4, SRPX, SSPN, STEAP3, TACC2, TACSTD2, TFPI2, TGM2, THBS2, TIMM17B, TIMP1, TMEM176A, TMSB15A, TMT1A, TNFRSF11B, TNFSF10, TP53I3, TPPP3, TRIB2, TRIM22, TRIOBP, TSPAN12, TSPO,
TTC3, TTN, TUBA1A, TUBB2B, UBE2L6, UCHL1, VASH1, VCAN, VEGFA, WDR13, WDTC1, WFDC2, WWTR1, XCL1, YPEL5, ZBTB20, ZNF160, ZNF185, ZNF83, ZSCAN18
